Organism: Homo sapiens
Source: Harmonizome dataset CMAP Signatures of Differentially Expressed Genes for Small Molecules
Set type: small molecule perturbation
Association: gene-small molecule associations by differential expression of gene following small molecule perturbation
Measurement: gene expression by microarray

Increased expression (98):
- AAGAB (alpha and gamma adaptin binding protein)
- ABCA1 (ATP binding cassette subfamily A member 1)
- ABCB6 (ATP binding cassette subfamily B member 6 (LAN blood group))
- ACADSB (acyl-CoA dehydrogenase short/branched chain)
- ALPP (alkaline phosphatase, placental)
- APOB (apolipoprotein B)
- ARNT2 (aryl hydrocarbon receptor nuclear translocator 2)
- ASCL1 (achaete-scute family bHLH transcription factor 1)
- BCL2A1 (BCL2 related protein A1)
- CACNA2D1 (calcium voltage-gated channel auxiliary subunit alpha2delta 1)
- CD55 (CD55 molecule (Cromer blood group))
- CDK13 (cyclin dependent kinase 13)
- CEMIP (cell migration inducing hyaluronidase 1)
- CHAD (chondroadherin)
- CTC1 (CST telomere replication complex component 1)
- CTH (cystathionine gamma-lyase)
- CWH43 (cell wall biogenesis 43 C-terminal homolog)
- DCSTAMP (dendrocyte expressed seven transmembrane protein)
- DKK3 (dickkopf Wnt signaling pathway inhibitor 3)
- DMBT1 (deleted in malignant brain tumors 1)
- DMP1 (dentin matrix acidic phosphoprotein 1)
- DOK4 (docking protein 4)
- DUSP1 (dual specificity phosphatase 1)
- FAM149A (family with sequence similarity 149 member A)
- FCAR (Fc alpha receptor)
- GK (glycerol kinase)
- GPR63 (G protein-coupled receptor 63)
- GPRC5A (G protein-coupled receptor class C group 5 member A)
- GRM2 (glutamate metabotropic receptor 2)
- GSPT1 (G1 to S phase transition 1)
- HIPK3 (homeodomain interacting protein kinase 3)
- HLA-DMB (major histocompatibility complex, class II, DM beta)
- HOXB3 (homeobox B3)
- HPSE2 (heparanase 2 (inactive))
- HTR2B (5-hydroxytryptamine receptor 2B)
- IAPP (islet amyloid polypeptide)
- ICA1 (islet cell autoantigen 1)
- IL11 (interleukin 11)
- IL1R1 (interleukin 1 receptor type 1)
- IL1RN (interleukin 1 receptor antagonist)
- ISG20 (interferon stimulated exonuclease gene 20)
- JHY (junctional cadherin complex regulator)
- KCNE2 (potassium voltage-gated channel subfamily E regulatory subunit 2)
- KCNJ5 (potassium inwardly rectifying channel subfamily J member 5)
- KIF25-AS1 (KIF25 antisense RNA 1)
- KRTAP5-9 (keratin associated protein 5-9)
- LAIR1 (leukocyte associated immunoglobulin like receptor 1)
- LILRB5 (leukocyte immunoglobulin like receptor B5)
- LOX (lysyl oxidase)
- LRRFIP1 (LRR binding FLII interacting protein 1)
- LY6G6C (lymphocyte antigen 6 family member G6C)
- MAP3K13 (mitogen-activated protein kinase kinase kinase 13)
- MAP7 (microtubule associated protein 7)
- MORC1 (MORC family CW-type zinc finger 1)
- NOD2 (nucleotide binding oligomerization domain containing 2)
- NPAS3 (neuronal PAS domain protein 3)
- NR4A2 (nuclear receptor subfamily 4 group A member 2)
- OVOL1 (ovo like transcriptional repressor 1)
- PADI4 (peptidyl arginine deiminase 4)
- PATJ (PATJ crumbs cell polarity complex component)
- PDE4B (phosphodiesterase 4B)
- PELO (pelota mRNA surveillance and ribosome rescue factor)
- PITPNC1 (phosphatidylinositol transfer protein cytoplasmic 1)
- PLPBP (pyridoxal phosphate binding protein)
- PLXNC1 (plexin C1)
- POPDC2 (popeye domain cAMP effector 2)
- PSCA (prostate stem cell antigen)
- PTHLH (parathyroid hormone like hormone)
- RAB36 (RAB36, member RAS oncogene family)
- RASGRF1 (Ras protein specific guanine nucleotide releasing factor 1)
- RBFA (ribosome binding factor A)
- RFPL3 (ret finger protein like 3)
- RIC3 (RIC3 acetylcholine receptor chaperone)
- SATB2 (SATB homeobox 2)
- SCN1B (sodium voltage-gated channel beta subunit 1)
- SLCO1B1 (solute carrier organic anion transporter family member 1B1)
- SMOX (spermine oxidase)
- SP100 (SP100 nuclear body protein)
- SP110 (SP110 nuclear body protein)
- SP140 (SP140 nuclear body protein)
- SPAG8 (sperm associated antigen 8)
- SPART (spartin)
- ST3GAL2 (ST3 beta-galactoside alpha-2,3-sialyltransferase 2)
- ST8SIA3 (ST8 alpha-N-acetyl-neuraminide alpha-2,8-sialyltransferase 3)
- ST8SIA4 (ST8 alpha-N-acetyl-neuraminide alpha-2,8-sialyltransferase 4)
- STC1 (stanniocalcin 1)
- STRA6 (signaling receptor and transporter of retinol STRA6)
- TAAR5 (trace amine associated receptor 5)
- TGS1 (trimethylguanosine synthase 1)
- TMEM144 (transmembrane protein 144)
- TSBP1 (testis expressed basic protein 1)
- UGT2B15 (UDP glucuronosyltransferase family 2 member B15)
- UPK1B (uroplakin 1B)
- VTCN1 (V-set domain containing T cell activation inhibitor 1)
- WFDC2 (WAP four-disulfide core domain 2)
- WHRN (whirlin)
- WSB1 (WD repeat and SOCS box containing 1)
- ZNF695 (zinc finger protein 695)

Decreased expression (97):
HERC6, FMO4, RELB, LENEP, KLF3, CBLIF, IL6, PRO2964, NLGN1, GCNT2, PITPNM1, SH3TC2, DCAF4, RUNDC3B, C1orf105, CNNM1, LMTK1, PAIP2B, TLR2, TRAPPC6A, FANCC, ZNF225, C1RL, ARHGEF16, CFAP69,
GABBR1, ZNF34, CCDC85C, ADTRP, ZNF480, FBXW7, CSRNP3, FAM184A, POM121, PALMD, XYLT2, GMEB1, TMEM132A, IL17RB, H3C7, IL15RA, ZNF391, MMP2, ZNF778, BIRC3, TMEM121, AFAP1, CPB1, VGLL3, H2AC14,
CPLANE1, NEAT1, IFT54, BOLA1, BCAS3, ALS2CL, MRPL41, HOXB2, TDRD1, IFNAR1, HOXA6, CRYGC, IPO8, PAK3, NXPH4, STARD5, NDRG4, MYOZ3, LRRC37A3, AMT, CATSPERZ, GSTCD, GNG4, KYAT1, PTPRH,
GTF2A1, GBX2, BTF3P11, KIFC3, OR2F1, ASPHD1, C1QTNF1, BGLAP, CLDN15, TEP1, RNF126P1, PMCH, THBS3, IFIT2, CORO1A, C3orf36, SLC12A6, ORAI3, ABL2, ALG12, GMPR, IFT140

Gene list: zardaverine-4209
